# TKFC

Organism: Homo sapiens
Source: Harmonizome dataset CM4AI KOLF21J CRISPRi Gene Perturbation Atlas
Set type: gene perturbation
Association: gene-gene perturbation associations by differential expression of gene A following perturbation of gene B
Measurement: gene expression by RNA-seq

triokinase/FMN cyclase. This gene is a member of the family of dihydroxyacetone kinases, which have a protein structure distinct from other kinases. The product of this gene phosphorylates dihydroxyacetone, and also catalyzes the formation of riboflavin 4',5'-phosphate (aka cyclin FMN) from FAD. Several alternatively spliced transcript variants have been identified, but the full-length nature of only one has been determined. [provided by RefSeq, Jul 2008] (NCBI Entrez Gene Database, 26007)

Increased expression (264):
C17orf100, GP1BA, NPR3, OAS3, GALR3, CABCOCO1, GSG1, IL15RA, CCDC27, HMG20A, GRIN1, TSHZ1, CA1, DRD3, TTLL10, SLC6A13, HGD, GFRA3, SIAH3, MEIKIN, ADAM29, MAP3K7CL, IZUMO4, SP100, OR2A5,
CALCA, HNF1A, SYCP2, HLA-DRB5, KRT72, PNLDC1, GPAT2, CDK19, ATOH1, ACOT12, AVP, ANGPTL5, MSX1, SULT6B1, SPAG6, S100B, GPD1, ICAM2, ATP2B3, TSPO2, C7orf57, NKPD1, PPP1R3G, KRTAP13-4, WFDC11,
FAM9B, TLR6, DDX53, LEPROTL1, SMCO3, ARMS2, SPDEF, TMEM184A, C6, IL31RA, CD163, RAX, RRAD, C8orf48, PCDHA7, HBA1, PRB2, SLC15A4, DNASE1L2, CX3CL1, COL20A1, SECTM1, NAPSA, CARD16, MS4A4A,
PCDHA2, BSND, PRICKLE4, TUBB8, DIRAS3, KLHL33, SLC9C2, WNT8B, IDUA, HEPHL1, LRRC63, HBZ, HBB, LCN10, NRROS, MFAP4, KCNMB1, C11orf86, TRIM77, SLC39A2, RFPL3, SPRR1B, PTGFR, HHEX, OTOP2,
SLC7A9, PCDHA13, RTL9, RELN, CHRNA1, CFAP61, PLPP4, CRYBA1, NTN5, PRSS33, PLA1A, BCO1, RNASE11, CALHM3, PROK1, CPA2, GASK1B, CYS1, COX6A2, CGB2, FAM209A, PENK, OR5B2, PPP1R27, C10orf105,
CLEC18A, DRC7, SLC17A3, ZNF831, BTG4, GALNTL5, LY6G6C, MEPE, AKAP19, IZUMO1R, PLCD4, GSTT4, RGS4, INSL4, H2AC1, C11orf42, MEIS1, THSD8, THTPA, LBHD2, ZAR1L, KRT15, ANO3, C20orf202, GAL3ST2,
TMEM132D, CEACAM8, PDF, HAMP, MRLN, MUC5AC, PROX2, SYT15, CETP, CNTF, GATA3, ARL14EPL, LST1, ADGRF5, ASB2, ADRB3, RNF112, SPRR2D, POF1B, CPSF4L, CLDN14, DEFB107B, SPI1, C11orf96, SELP,
RD3, KLHL6, GCOM1, MAMDC4, MAP3K19, GPR12, ELOVL3, IL21R, FRMPD2, NPM1, PPP1R36, CFTR, SLC47A1, RNFT1, IKBKB, TCFL5, PINK1, PAQR9, FSIP2, ZNF571, SNAPC2, CCDC112, ATF2, NDUFC1, SPG21,
ODF2L, NIPSNAP3A, ATP6V0E2, KARS1, NDUFB6, GPS1, CATSPERQ, CPSF3, ZNF45, FGF14, ARHGAP40, CNOT6L, SNX19, SYVN1, SELENOI, VARS1, TLR2, GREM2, KLHL34, PEBP4, LRRC55, GGACT, ATL3, POLDIP3, CCDC51,
POLR2B, NMU, COL25A1, BLCAP, DDRGK1, NAA40, CTDSPL2, GZF1, BBC3, CD24, SLC27A4, PKN3, PKD2, MYL12A, RFX2, DENND4C, PITRM1, PAPSS2, SNRPN, MED8, EAF1, CNKSR2, PGGT1B, PARP16, MCAT,
RBX1, DCTN3, ZMYM5, NFKBID, EIF2AK1, ABI1, MRTO4, PIK3R1, PXMP4, MT2A, DRC3, PDE2A, LAT2, FSIP1

Decreased expression (142):
- SPDYE12 (speedy/RINGO cell cycle regulator family member E12)
- GRM1 (glutamate metabotropic receptor 1)
- KCNK17 (potassium two pore domain channel subfamily K member 17)
- PLN (phospholamban)
- NATD1 (N-acetyltransferase domain containing 1)
- AMH (anti-Mullerian hormone)
- KCNJ4 (potassium inwardly rectifying channel subfamily J member 4)
- DUSP15 (dual specificity phosphatase 15)
- CXCL1 (C-X-C motif chemokine ligand 1)
- ELMO3 (engulfment and cell motility 3)
- USP50 (ubiquitin specific peptidase 50)
- MPL (MPL proto-oncogene, thrombopoietin receptor)
- TMC3 (transmembrane channel like 3)
- TLDC2 (TBC/LysM-associated domain containing 2)
- FGF8 (fibroblast growth factor 8)
- SLC5A9 (solute carrier family 5 member 9)
- A1CF (APOBEC1 complementation factor)
- MFNG (MFNG O-fucosylpeptide 3-beta-N-acetylglucosaminyltransferase)
- DCAKD (dephospho-CoA kinase domain containing)
- DNAJC5G (DnaJ heat shock protein family (Hsp40) member C5 gamma)
- RASL10A (RAS like family 10 member A)
- ELF4 (E74 like ETS transcription factor 4)
- PSPN (persephin)
- PTH1R (parathyroid hormone 1 receptor)
- PNLIPRP1 (pancreatic lipase related protein 1)
- LDB3 (LIM domain binding 3)
- FMO3 (flavin containing dimethylaniline monoxygenase 3)
- GSG1L (GSG1 like)
- APOBEC3H (apolipoprotein B mRNA editing enzyme catalytic subunit 3H)
- WDR64 (WD repeat domain 64)
- ZNF441 (zinc finger protein 441)
- PPM1M (protein phosphatase, Mg2+/Mn2+ dependent 1M)
- ZIC4 (Zic family zinc finger 4)
- PLCXD3 (phosphatidylinositol specific phospholipase C X domain containing 3)
- FAM3D (FAM3 metabolism regulating signaling molecule D)
- SLC22A14 (solute carrier family 22 member 14)
- TUBE1 (tubulin epsilon 1)
- GJA4 (gap junction protein alpha 4)
- TMEM150B (transmembrane protein 150B)
- MESP1 (mesoderm posterior bHLH transcription factor 1)
- CEBPA (CCAAT enhancer binding protein alpha)
- MEIS2 (Meis homeobox 2)
- TMEM204 (transmembrane protein 204)
- CREG2 (cellular repressor of E1A stimulated genes 2)
- MAP10 (microtubule associated protein 10)
- EPHA10 (EPH receptor A10)
- GRIN3A (glutamate ionotropic receptor NMDA type subunit 3A)
- TMEM132E (transmembrane protein 132E)
- SLC2A13 (solute carrier family 2 member 13)
- RGPD8 (RANBP2 like and GRIP domain containing 8)
- PLPPR2 (phospholipid phosphatase related 2)
- ILF2 (interleukin enhancer binding factor 2)
- ADM2 (adrenomedullin 2)
- IFITM1 (interferon induced transmembrane protein 1)
- LRP12 (LDL receptor related protein 12)
- TRIQK (triple QxxK/R motif containing)
- GPR139 (G protein-coupled receptor 139)
- EFCAB6 (EF-hand calcium binding domain 6)
- UHRF2 (ubiquitin like with PHD and ring finger domains 2)
- E2F3 (E2F transcription factor 3)
- CCDC134 (coiled-coil domain containing 134)
- DPEP3 (dipeptidase 3)
- TAOK3 (TAO kinase 3)
- ATOSB (atos homolog B)
- IFT70B (intraflagellar transport 70B)
- MRTFB (myocardin related transcription factor B)
- ALPK3 (alpha kinase 3)
- DDB1 (damage specific DNA binding protein 1)
- NCOA6 (nuclear receptor coactivator 6)
- CCNB1IP1 (cyclin B1 interacting protein 1)
- RAC3 (Rac family small GTPase 3)
- ZNF799 (zinc finger protein 799)
- SLC6A11 (solute carrier family 6 member 11)
- SLC22A2 (solute carrier family 22 member 2)
- SLC35E1 (solute carrier family 35 member E1)
- SLC9A5 (solute carrier family 9 member A5)
- C15orf61 (chromosome 15 open reading frame 61)
- IFT52 (intraflagellar transport 52)
- MACROD1 (mono-ADP ribosylhydrolase 1)
- DEAF1 (DEAF1 transcription factor)
- PI4KA (phosphatidylinositol 4-kinase alpha)
- MPZL3 (myelin protein zero like 3)
- SLC38A2 (solute carrier family 38 member 2)
- RELT (RELT TNF receptor)
- GINS3 (GINS complex subunit 3)
- WSCD2 (WSC domain sialate O sulfotransferase 2)
- CCDC184 (coiled-coil domain containing 184)
- DDIT3 (DNA damage inducible transcript 3)
- PNMA8C (PNMA family member 8C)
- RASSF5 (Ras association domain family member 5)
- ZNF404 (zinc finger protein 404)
- SALL4 (spalt like transcription factor 4)
- RER1 (retention in endoplasmic reticulum sorting receptor 1)
- ANKRD10 (ankyrin repeat domain 10)
- ZDHHC16 (zDHHC palmitoyltransferase 16)
- COL4A2 (collagen type IV alpha 2 chain)
- INHBE (inhibin subunit beta E)
- C4orf51 (chromosome 4 open reading frame 51)
- SEC62 (SEC62 preprotein translocation factor)
- RBM8A (RNA binding motif protein 8A)
- GTF3C4 (general transcription factor IIIC subunit 4)
- DNAI1 (dynein axonemal intermediate chain 1)
- FSCN3 (fascin actin-bundling protein 3)
- ZNF254 (zinc finger protein 254)
- SLC35G2 (solute carrier family 35 member G2)
- GCNT1 (glucosaminyl (N-acetyl) transferase 1)
- RAB40B (RAB40B, member RAS oncogene family)
- AMN1 (antagonist of mitotic exit network 1 homolog)
- MPC2 (mitochondrial pyruvate carrier 2)
- ZFPL1 (zinc finger protein like 1)
- RAD18 (RAD18 E3 ubiquitin protein ligase)
- SPATA45 (spermatogenesis associated 45)
- TDP2 (tyrosyl-DNA phosphodiesterase 2)
- PRELID3B (PRELI domain containing 3B)
- DYRK4 (dual specificity tyrosine phosphorylation regulated kinase 4)
- SLC25A53 (solute carrier family 25 member 53)
- TUBB2A (tubulin beta 2A class IIa)
- CHMP2B (charged multivesicular body protein 2B)
- SNCA (synuclein alpha)
- CREBL2 (cAMP responsive element binding protein like 2)
- FBXL15 (F-box and leucine rich repeat protein 15)
- WASHC2C (WASH complex subunit 2C)
- DOK1 (docking protein 1)
- ENO1 (enolase 1)
- LEMD3 (LEM domain containing 3)
- CELF1 (CUGBP Elav-like family member 1)
- NCAPH2 (non-SMC condensin II complex subunit H2)
- CERS6 (ceramide synthase 6)
- PVR (PVR cell adhesion molecule)
- ZNF518A (zinc finger protein 518A)
- NOP16 (NOP16 nucleolar protein)
- CFAP161 (cilia and flagella associated protein 161)
- CHRM3 (cholinergic receptor muscarinic 3)
- RARA (retinoic acid receptor alpha)
- FBLL1 (fibrillarin like rRNA 2'-O-methyltransferase 1)
- MINAR1 (membrane integral NOTCH2 associated receptor 1)
- HEMK2 (HemK methyltransferase 2, ETF1 glutamine and histone H4 lysine)
- SMIM1 (small integral membrane protein 1 (Vel blood group))
- MAP3K8 (mitogen-activated protein kinase kinase kinase 8)
- SLC2A10 (solute carrier family 2 member 10)
- KCTD6 (potassium channel tetramerization domain containing 6)
- ACP1 (acid phosphatase 1)
